Organism: Homo sapiens
Source: Harmonizome dataset NIBR DRUG-seq U2OS MoA Box Gene Expression Profiles
Set type: drug perturbation
Association: gene-drug perturbation associations by differential expression of gene following drug perturbation
Measurement: gene expression by RNA-seq

Increased expression (580):
HSPA1A, HSP90AB1, MS4A15, HSPA8, PRDX1, HSPB1, AHSA1, RPL27A, RPL19, CRYAB, RPLP2, HSPD1, HSP90AA1, DNAJA1, PLOD1, EEF1D, KISS1, RPLP1, UBC, RPS9, CCT3, CLU, RACK1, SOD1, HSPE1,
RPL37, RPS21, RPL13A, PCBD1, SERF2, UBB, RPS18, RPL32, GCNT3, AVPI1, RPS19, HSBP1, RPS11, LINC02762, MBOAT7, RPL27, CCND2, RPL38, RPL23, TACR1, TIMP1, RPS5, SLC25A6, RPL15, CD44,
AK5, AKR1C1, TPT1, RPL3, FTL, RPL12, RPL4, RPS10, PRDX5, ABCB5, RPL29, RPL18, HDAC5, NNMT, RPS4X, HSPB3, IL32, UBA52, RPL35, HSPA1B, UQCR10, RSL24D1, RPS24, SAA2, CD59,
PFDN5, RPL10A, RPS25, MRPL13, RPL7A, HIGD2A, SELENOW, CYP4F3, RPL26, CD63, NDRG1, MYL4, RPL35A, EIF3C, CNN2, RHBDD2, MXD4, RPL28, RPL18A, RPS3, PPIB, CLIC5, RPL34, POMZP3, TM4SF1,
PTTG1, CCT5, FKBP4, HBA2, EEF1A1, RPS23, PSMB4, MMP9, UNC119, AURKAIP1, RPL31, DYNLRB1, COX6A1, DDOST, P4HA2, RPS27A, CKS2, RPS13, TMPRSS2, COPA, LY6D, RPL36, PSMB1, SERPINA1, SELENOP,
CCL26, COX6B1, FBXO32, NOP53, ATP5MC2, CCNI, RPS16, SSR4, RPS8, CCNB2, RPS29, COX4I1, NDUFB4, RPL5, NME1-NME2, EIF1, NUDC, PSMD4, TRMT112, TIMP3, RPL22, RPSA, EIF3K, FAU, ALPP,
CACYBP, RPL14, FGD3, TMSB10, FTH1, TUBA1C, AKR1C2, UXT, EIF3L, NPC2, WFS1, PGF, OAZ2, SERPINH1, NBEAL1, ZNF581, VIM, SNX3, SEC14L5, RPL30, SH3BGRL3, PTRHD1, UBXN6, PSMB7, ERGIC3,
TSPYL2, ELOB, OSER1, NDUFB8, EFHD2, TLE5, DCAF7, SELENOM, RPS12, EEF1B2, EIF3H, ALKBH7, PSMB3, CDC20, MISP, EIF3G, AKR1C3, SCARA3, CCNB1, MFAP5, HLA-E, LIMCH1, CCT4, CPNE1, MARK4,
ELF3, VAX2, RNF181, MT1E, PPME1, MRPS15, FXR1, CSNK2B, ALDH1L1, FAM178B, RPS3A, RPS2, ANO2, MSX1, WIPI2, DEDD2, PGK1, SMOC1, P4HB, HSPA6, GRN, RPS15, TRIM54, NUCB1, MTCH1,
JMJD6, RBM42, SRP14, TMBIM6, RPL9, DDIT4, GSTP1, SYT4, PSMG2, PDE4B, RPL7, NR4A3, STIP1, SFTPA2, ST13, TRIM16, RPS6, RPS20, SLC25A5, LDHB, SNAPC1, HLA-A, SPTBN1, RUVBL2, S100A4,
OOEP, GPX2, PAGE2B, TRIML2, LY6E, CXCL8, RPLP0, TNIP1, YIPF3, MYDGF, STXBP6, TGM1, SLC12A7, GABARAPL2, SPRR2E, ATF7IP, BLVRB, EIF3F, RPL39, ATP2C1, CHD3, PPID, RPS7, BEX2, CTSL,
RPL36A-HNRNPH2, BAG3, UBXN1, WBP2, SQSTM1, SSR3, HINT1, SNRPD2, LAMTOR5, C3, DCTN3, ETNK2, TROAP, NQO1, NDUFS3, TOGARAM2, ARG2, SLPI, HBA1, GPX4, DAAM2, DNAJB1, SLAMF9, POLR1D, AZIN2,
BAX, RPS28, SF3B2, PRAME, ACO2, PSCA, PSMA2, PSMB2, LY6K, DEF8, NUDT21, COL5A3, ZP3, SCAMP2, ITM2C, NCAPD2, GDF15, GSTO1, ATP5IF1, SAT2, RPL36AL, UFC1, NME2, OTUB1, C12orf57,
ZBED2, PLOD3, NDUFA12, HEBP2, ENPP2, CHORDC1, CTSD, RPL11, RANGAP1, RPS17, SEC61G, TRPV3, COX14, PEBP1, SERP1, HSPE1-MOB4, AK2, MRPL51, BORCS7, CYGB, KIAA1217, AAAS, MKNK2, CCL2, TMEM120A,
MYL9, FAM167B, C4BPB, BCAP31, PDK2, LAMC2, CIAO2B, AGTRAP, GAB2, ADGRE1, ARL6IP1, FN1, LTBR, AIG1, GALNT9, COX17, TCP1, PKIG, CASP4, INPP5D, PCBP2, BLVRA, SESN3, SPANXB1, EMC3,
ZNF90, RPS27, SARAF, ALDH3B1, TMEM33, UPK3BL1, ALDH2, NACA, ITCH, NOSIP, OPTN, CDKN1C, JPH2, RGS2, NDUFA6, LTB, PTGES, TUBA1B, HSPA9, COPE, GET3, SNAP23, SEC13, LOXL4, PSMB6,
HLA-C, VMA21, KRT18, NDUFB7, COX6C, SUGT1, ADORA2A, CMTM6, NBDY, C1S, GTF2IRD2B, CLEC1B, PSME1, SUN2, WASF2, NINJ1, DERL1, HTATIP2, RNF26, SPNS1, ZFAND2A, JAGN1, S100A10, PLPPR5, CTNNBIP1,
GOLGB1, AMPD2, GMFG, HDGF, POTEF, GPN1, SLC25A3, EMC4, NDUFA2, CTSS, NDUFB9, EIF2S3, COX5A, CTDNEP1, TXNIP, FKBP2, HSPB8, DOCK3, MDH2, PIGT, NCSTN, YBX3, PNKD, GNG11, COX5B,
CYB5R3, SPNS3, PRPF8, SAA2-SAA4, BAG6, A2M, ABCB1, PEA15, ANG, CARD6, SLC17A5, HMG20B, UFD1, DNAJB12, KIAA0930, LAMA1, FLNB, SLC35D2, RXRB, MUC12, IP6K2, ANXA1, ELOVL5, RPS15A, PLEKHG4B,
DENND3, HS6ST1, ZNF114, IGF2R, TMEM205, MYL12B, S1PR4, NDUFB11, TACC2, HSPH1, CCT6A, PDE10A, UBE2C, PSMB5, HEXIM2, LMAN2, EIF3D, POLL, FCGRT, VAMP1, AQP3, PPIH, DCDC2C, STRN4, AUP1,
SELENOK, RNASEK, DNAJA4, SSR2, CANX, YPEL3, TLK1, PLEKHB2, TNNT2, SPINDOC, VEPH1, MOB3B, XAGE1A, KCNQ1, PSMA5, PLCD3, ALOXE3, GNS, LGALS1, BMP4, ZNF81, LRRC41, AIFM2, RPL23A, RPS26,
IGBP1, LAMP1, HSD17B4, SYS1, PRKD2, TJP3, KCNQ2, GIPC1, ARF1, TOMM20, NOAZFP, LTAP1, CSDC2, GRHPR, CACNA2D4, CASTOR2, UBE3D, GOLT1A, VSTM1, KNSTRN, CENPF, INSL4, STX16, KDELR1, LOC102724428,
TOMM34, SERINC3, EHD2, MT2A, PRR5-ARHGAP8, PIN4, AHCY, NDUFS5, MYOF, TMED3, HMOX1, GTF3C3, BCKDHA, STAT3, PRKAR1A, RAB5C, CCDC102A, TOM1, EIF3M, HYPK, GCNT2, NDUFC1, PABPC1, GLG1, PYURF,
TMED1, NFKBIL1, CD99, ECSIT, VTI1B

Decreased expression (611):
SERPINE1, PMEPA1, ID1, MYEOV, REXO2, CLPTM1L, RRM2, CCDC85B, NF2, CENPM, UPP1, DTYMK, TPM1, FHL2, MCM7, IER3, GADD45B, HNRNPAB, KRT75, AP1M2, CMTM3, DHRS2, JUND, DDAH2, CCN2,
TPI1, SMIM29, BOP1, CENPX, MRPL14, LSM7, LOXL1, EPHA2, CDK4, CISD3, PDXK, AMIGO2, NDUFAF8, MCM3, GLS2, TFDP1, KRT81, ZNF749, MCM5, CDCA4, PPP1R14B, IER2, GINS2, YDJC, SMCO4,
FSTL3, MFAP2, GPX1, HNRNPD, TGFBI, LAGE3, ESYT1, CREB5, CCNE1, PAFAH1B3, DNAJC9, NT5DC2, FOXD1, NT5C, FIBCD1, VMP1, EIF4EBP1, KRTAP2-3, TIMM13, FHOD1, TCF19, HMOX2, C1orf122, DCTPP1, SRSF2,
PDLIM7, PCBP4, ATP5MC1, KRT10, DGCR6L, SLC35B2, COL16A1, FEN1, SIVA1, FOXS1, RBM14-RBM4, FAM89B, CRIP2, TUBG1, MICAL2, RPS19BP1, MYBL2, COMTD1, CDC42EP1, MTHFD1, PTMA, CDC6, LIMK2, RUSC1, CCDC9B,
LAYN, ID3, PAQR4, TTLL12, DCBLD2, PAXX, JUN, SSBP4, FOSL2, NPPB, TBCD, RAB32, SDF2L1, CLIC1, SCO2, SLC25A21, EIF6, UBL4A, TAGLN2, TRIM47, IFRD2, PLK3, S100A2, NCAPH2, TK1,
PXMP2, FRMD6, EXT1, DNMT1, LFNG, CPA4, ANAPC11, MRPS34, TEDC2, MCAM, PDLIM1, MCM6, RUNX1, ARHGEF40, DCXR, SAMD4A, MEA1, FANCA, CNN3, DGCR8, KRT80, RELT, HIRIP3, SLX1B, RECQL4,
INPP5J, CAVIN1, RHOBTB3, SPATA33, OXLD1, MELK, PLAUR, CDC45, PPP3CA, SNRNP25, C19orf25, CYCS, DYNLT1, TRA2B, TMSB4X, RNASEH2A, THY1, UCK2, CTPS1, LOC112694756, SPPL2A, GP6, BHLHE40, TSPAN5, PLEKHJ1,
E2F1, ENO1, PHLDB2, AMDHD2, METRN, SCD, AKR7A2, SLC25A11, TAFA5, TMEM106C, TCP11L1, FADS2, ATOX1, SOWAHC, PKMYT1, NXT1, SERPINB6, SPHK1, PUS1, RHOB, JPT2, YWHAH, MICALL1, JPT1, TIGD5,
RRP1B, TRIM27, CYREN, FADD, NCS1, CNN1, MRM1, TRPM2, UQCC3, TYMS, ANAPC5, NTMT1, MTFP1, PGP, TP73, CA12, THAP7, PCLAF, DHCR7, ARHGDIA, PFDN1, GSTM4, HBEGF, POP7, BMS1,
AURKB, NADK, ACADVL, TPST2, ARL4C, GAS2L1, CCDC137, MCM4, CAMK2N2, BABAM2, MTG1, FIBP, RNF187, ACOD1, SLC29A1, PRPF19, C1QTNF2, RRAS, METTL1, NAPRT, FSCN1, SRMS, MXD3, METTL22, TGFB2,
SKIL, C19orf81, DBNL, GALE, PUSL1, CEBPG, EDN2, POLR3K, RBFA, ACKR3, BCL3, TRIP13, INTS5, NUDT8, TLCD1, ARFRP1, JMJD7-PLA2G4B, METTL26, SSNA1, STEAP3, INHBA, PSMG3, UNG, CIRBP, POC1A,
ADAM19, PDZD2, DGAT1, PLCB3, ITGAE, SDR39U1, SKA2, EIF3B, MRPL12, TLNRD1, ABHD11, SH3D19, DCBLD1, PLEKHG3, FAM50A, CGB8, LYPD1, SLC43A3, HYAL2, GLIPR2, PMVK, EXOSC2, CSTB, FES, PYCR3,
SLC25A10, CD151, PABPC1L, TCF15, POLDIP2, STRA6, HOMER3, EEF1A2, KLF6, LMF2, PPP1R35, SMAD6, POLA2, GINS4, UAP1, SLC25A37, GRWD1, MDFI, DENR, ADORA1, TRIOBP, FTSJ1, ENAH, DUSP7, MAGEA1,
TK2, HAPLN3, RCOR3, UROS, MTLN, PTGES2, ADORA2B, VKORC1, RAI14, CCL3L1, CENPB, MEX3A, SAC3D1, THOC6, HAGHL, HAUS8, MRPL57, RSAD1, SMAD7, EVL, ACD, COTL1, ANKRD13B, ZNRD2, MCM10,
MYC, ASL, KRT34, COL1A1, ABCC3, COMMD4, PKIB, KREMEN2, CCND3, FASN, RRP9, UBAC1, DUSP2, NRSN2, ADGRB2, FJX1, MSANTD3, ARHGAP10, CSTF3, TSPAN17, CSK, NUDT2, GALK1, ITPKA, SLC6A8,
RAD9A, HGS, CHAC1, PIH1D1, BCL7C, HPS4, USB1, PHLDA2, NCKIPSD, WDR4, ALPK2, PITPNM1, EIF4A3, ERLIN1, BMPR2, NDUFV1, RFC2, ACAP3, FASTKD4, TAF6, FN3KRP, BOK, CBX1, PFKP, SYTL1,
PMM1, JTB, PSMC3IP, NME3, MIB2, CHAF1B, HGH1, RTL10, EDARADD, HOOK2, PPM1G, TRIB3, ARID5A, DUT, NRM, TLCD3A, RRP12, TSEN54, SYTL2, TNFAIP1, FAM20C, DDX56, ENTR1, FUS, RANBP1,
PCIF1, MICOS13, SFR1, PGRMC2, MRPL17, LSM4, EZR, KATNB1, MICALL2, ADCK5, MAPK12, C11orf68, C19orf73, TBCC, APEX2, GPRC5A, PPP1R13L, MYD88, ZWINT, POLR1B, SLC33A2, P3H4, RIC8A, SRSF3, MAGED1,
RIN1, PDLIM3, CAV1, CSRP1, GPC4, POLD1, ZNF593, TNFRSF12A, EPHB2, KCTD15, CATSPER1, HRNR, RNPS1, PRELID1, CKLF, CEBPB, EEFSEC, SYT12, SDC1, SAMD11, RASGRF1, DCHS2, UBTF, NOP56, MANF,
CENPV, PGRMC1, LSR, RBM3, FOSL1, SLC9A3, IL11, LPCAT4, DLC1, MRPL30, NAT14, RIPOR1, CNOT9, HTRA2, EIF2S1, WNT5B, CCDC167, FAM216A, GPAA1, MGME1, TCFL5, ARL4A, DKK3, COX20, POLE,
MRI1, SSH2, PARP2, DOCK2, MRPL41, SEMA7A, GPATCH4, RUVBL1, PRMT2IP, MAFF, SLC25A19, YWHAQ, SRRD, NEK6, POLR2I, SYNGR3, PURB, NAXE, POP5, CTXN1, CROCC, HRAS, A1BG, NAB1, HMGCS1,
TIMM8A, TRABD, IPO4, NPHP4, KCNN4, HAUS7, LRIG1, NUDCD3, PYCR1, NFKBIE, PACSIN3, TINAGL1, UCK1, BRICD5, RIOX1, CLTB, CRABP2, NUBP2, L3MBTL2, POLR2D, FLOT1, PHKG2, POLD4, SLC25A1, ANTKMT,
RBPMS2, TMEM238, SUPT16H, TNFRSF1A, MRPS7, ZYX, FARSA, VPS25, BDH1, C1QTNF12, ZFP36L1, SCAND1, CCDC28B, HAUS4, PIKFYVE, UGP2, MMP24, BLM, BCAR1, SPSB2, NCOR1, SUN3, DENND5A, TELO2, LSMEM2,
HR, PPY, AP5B1, CSE1L, TTL, ANKRD2, NUP62, DUS1L, FTSJ3, ACAA2, PRR7, SRSF7, CDC42EP3, GJD3, ITPA, GMPPB, HCFC1R1, PPOX, SLC35A4, MRAS, GAREM2, PHLDB1, TMEM222, SNRPN, EMP1,
SIGMAR1, ARVCF, NEDD9, MRPS25, LAMTOR4, MCL1, RAD54L, CXXC5, DDX11, MARCKSL1, SHISA5

Gene list: AC-50-FR41_10uM
Dose=10uM, (7R)-2-amino-7-(4-fluoro-2-(6-methoxypyrazin-2-yl)phenyl)-4-methyl-5H,6H,7H,8H-pyrido(4,3-d)pyrimidin-5-one, Heat Shock Protein 90 (hsp90) Inhibitors targeting HSP90AA1 (Novartis, 16226184)
Link: https://pubchem.ncbi.nlm.nih.gov/compound/16226184
